Urothelial Bladder Ucb Adjacent GSE133624 1
Homo sapiens, Enrichr library RNAseq Automatic GEO Signatures Human

Study: GSE133624
Set type: genes differentially expressed between conditions of a GEO RNA-seq study

Up-regulated or higher (250):
ATAD2, SLC25A13, CDC25C, TIA1, NSUN2, PRKDC, EME1, NME1, APEX2, KLC3, ECT2, SSRP1, NCAPG, GPHRA, IARS2, TOP2A, MCM4, UBE2C, PIMREG, RAE1, CDK5, TRAIP, E2F7, OTX1, NCAPD3,
SMYD2, C19orf48P, CELSR3, CASK, HEATR1, SMC4, RPS10-NUDT3, EIF2AK1, MREG, IQGAP3, NAA25, RECQL4, POP7, ANAPC1, NDC1, KPNA2, ATP6V1C1, INTS7, INTS8, ANKEF1, KIF24, PFKFB4, SMUG1, HROB, PACC1,
TMEM132A, XPO5, ZNF133, FANCD2, NUF2, FBXL6, DROSHA, RAD21, YEATS2, PAICS, UNG, TBC1D31, KIF4A, ACLY, PALB2, RCC1, UBR5, ESPNP, CENPO, TRIM59, POLR1B, TMEM69, AURKB, COPS5, H2BC20P,
MAPKAPK5, TTI1, RALGAPB, TPI1, KIF15, ZWILCH, TOPBP1, BRCA1, ZBTB33, CKAP2L, HJURP, ACTL6A, GPD2, TEDC2, LSM4, ADNP, C1QTNF3-AMACR, TIMELESS, PLK1, C21orf58, MAPK13, PRC1, POLR3B, FSAF1, ZHX1-C8orf76,
PDRG1, PUS7, DYNLT2, SPAG5, SLC44A5, ARL6IP1, FANCI, DEPDC1, CENPA, KDM5B, SLC38A1, TTK, WRAP73, TONSL, DUXAP9, BUB1, BORA, ATP2C1, UHRF1, WDHD1, SQLE, MCM7, EZH2, NLN, FZD6,
E2F5, MGME1, SETD4, PLEKHA8, FBXW9, CEP85, ANLN, PPP1R14B, CCT5, SKA3, NUP205, CCT3, CHRNA5, RP5-862P8.2, NUP85, EXO1, ZNF207, NHSL1, CSE1L, TAF2, UBA6, GPBP1L1, FLAD1, GSK3B, CENPF,
ERCC6L, ASPM, KIF14, NUP155, TRIP13, AURKA, SELENOI, RP11-141C7.5, MEX3A, PARS2, ILF2, CENPU, RUVBL1, STX6, SRSF1, PAFAH1B3, GTF2H4, CCNB1, UBE2T, KNSTRN, RNASEH2A, CDCA4, RP11-496H1.1, HDAC2, GART,
SLC39A4, MKS1, GTF3C3, HSPH1, BUB1B, KHDC4, HSP90AA1, NR2C2AP, TROAP, KIF2C, HDGF, RCC2, ZNF623, ESM1, TDG, SMG7, LHX5, PLK4, MYO19, FUBP1, HMMR, BEND3, FSD2, SIKE1, GNGT1,
KDM1A, SKP2, PPAT, ZNF572, DNMT3B, PCGF1, DPY19L4, POLQ, CDCA8, KIF20A, STAMBP, PRRC1, CDCA2, CHTF18, NELFCD, PDCD6, DKC1, ECE2, METTL13, ZNF3, KNL1, HMGB3, UTP25, DARS2, RFC5,
LIN9, TDP1, BOP1, RALA, TSACC, XPO1, ELOA, RBM12B, ZNF28, CCNA2, CIT, CATSPERH, SRPK1, NEK2, DCAF13, TIMCC, PSRC1, IL22RA1, PSMD14, TARDBP, E2F3, NCAPD2, THOC3, TESMIN, CLK2

Down-regulated or lower (250):
HMGCLL1, COX7A1, SFRP2, CLDN5, PTH1R, KLF2, MGLL, EBF1, VIT, GREM2, GDF10, BDKRB2, HSPB6, STK32B, CAVIN2, ADGRD1, CFD, ADAMTS1, ASPA, RUNDC3B, SVEP1, HAAO, LRRN4CL, CD300LG, PDGFRA,
KCNK2, CHRM2, OLFML1, PRIMA1, PODN, NPR1, SRPX, NR2F1, GGTA1P, MOXD1, FAM110D, IL16, HLF, FOLR2, ADRB3, TAMALIN, VSTM4, CTSG, SNED1, IGF1, CREB5, ACTG2, VIPR2, RBMS3, MATN2,
CPED1, ITIH5, FAIM2, CELF2, INMT, CLEC10A, BHMT2, ITGA8, CMTM5, ABCA8, TMEM119, MFAP4, SYNPO2, MEOX2, GPBAR1, MYOCD, TDRD10, PDLIM3, TACR1, OGN, AFF3, FXYD6, DCN, LRFN5, IL1RAPL1,
OR7E47P, WNT2B, ADAMTS8, LCN10, GFRA2, FGF10, CHRDL1, BOC, ACKR1, P2RY14, PID1, ADAMTS5, KLF9, GAS7, EMCN, PGR, ZNF536, PTGFR, ENPP6, CNN1, LAMA2, RASL12, SGCA, CCDC178, NCAM1,
RSPO3, F10, PTGIS, FXYD1, ZNF385D, CDH19, HPSE2, MYH11, HSPB2, MEF2C, LMOD1, HIC1, PRELP, CCL14, RASGRP2, RAB37, SERPINF1, SFRP1, ELN, SPON1, CYTL1, PDE2A, FGL2, CCL23, FOXF1,
TIPE3, ADCY5, CCDC80, EFEMP1, MRGPRF, RASGEF1C, CD1C, XPNPEP2, OLFML3, LYVE1, PLP1, SORCS1, FBLN2, TWIST2, TPSAB1, LCN6, LHFPL6, SCN7A, OLFM1, LRRC2, HAND2, FOXD3, EPHA3, SLIT2, OSTN,
SOD3, ELANE, PLAC9, GFRA1, SPARCL1, FBLN5, CYGB, PMP2, DES, ZCCHC24, FGF2, RBM24, GATA6, RXRG, HSPE1P18, ADH1B, C1QTNF7, CMA1, CYP21A2, SELP, JAM2, KCNS2, PAMR1, GPR146, NOVA1,
PI16, WFDC1, DDR2, TCF21, SIGLEC17P, CADM3, ITM2A, FCER1A, PGM5, ADRA2A, AQP1, FHL1, MEOX1, ANKRD29, CSGALNACT1, CRISPLD2, NRXN1, CRHBP, LGI4, SCARA5, C6, SLIT3, PLPP3, ANK2, RCAN2,
AOX1, TMEM132C, SLC8A3, COL14A1, EVA1C, GYPC, FAM107A, PLAAT5, TNXB, MMP23B, A2M, PREX2, SHE, SMOC2, HPGDS, GALNT17, CAPN6, LDB2, TMEM100, IGSF10, EFCC1, GNG11, CXCL12, GLP2R, SOX10,
RHOJ, CNTN2, BIN1, TPSB2, FBXL21P, NTRK3, RORB, CLEC3B, RP5-1052I5.2, ANGPTL1, PDZRN3, ECRG4, C11orf96, P2RY12, LRRC3B, CNRIP1, SERPINA3, PTGDS, CD34, C7, ADAM33, ABI3BP, C16orf89, PAPPA, CDO1
